# CB-10-UX80_0.1uM

Organism: Homo sapiens
Source: Harmonizome dataset NIBR DRUG-seq U2OS MoA Box Gene Expression Profiles
Set type: drug perturbation
Association: gene-drug perturbation associations by differential expression of gene following drug perturbation
Measurement: gene expression by RNA-seq

Dose=0.1uM (Novartis)

Increased expression (1):
DNAJC8

Decreased expression (2):
- PRRC2B (proline rich coiled-coil 2B)
- RPL11 (ribosomal protein L11)
